CPC017 A375 6H-piceatannol-10.0
Homo sapiens, Enrichr library LINCS L1000 Chem Pert

Set type: genes differentially expressed after treatment with a drug or compound
Resource: https://clue.io/

Up-regulated or higher (21):
- AASS (aminoadipate-semialdehyde synthase)
- ALDOB (aldolase, fructose-bisphosphate B)
- AMZ2 (archaelysin family metallopeptidase 2)
- ARHGAP25 (Rho GTPase activating protein 25)
- C5 (complement C5)
- CAP2 (cyclase associated actin cytoskeleton regulatory protein 2)
- CEP76 (centrosomal protein 76)
- CPNE6 (copine 6)
- CRY2 (cryptochrome circadian regulator 2)
- DENR (density regulated re-initiation and release factor)
- DSN1 (DSN1 component of MIS12 kinetochore complex)
- DTL (denticleless E3 ubiquitin protein ligase adapter)
- HSPH1 (heat shock protein family H (Hsp110) member 1)
- KCNQ2 (potassium voltage-gated channel subfamily Q member 2)
- MELK (maternal embryonic leucine zipper kinase)
- PPFIBP2 (PPFIB scaffold protein 2)
- PTK2B (protein tyrosine kinase 2 beta)
- PTMA (prothymosin alpha)
- RAP1GAP (RAP1 GTPase activating protein)
- RFX1 (regulatory factor X1)
- SLC22A1 (solute carrier family 22 member 1)

Down-regulated or lower (40):
ZNF83 ZNF783 CXCL2 ZYX ATG12 ZNHIT6 PLEKHH3 TBPL1 ZNHIT2 HAX1 ZSCAN16 ZSCAN12 NCR1 LRRC15 ATP2A3 ZNF787 AMDHD2 CRHR1 PIK3R3 PDGFRL ZNF79 POU3F2 ATN1 TMEM230 ATXN7L1
CAPN6 GGCX PDGFA ZNF821 AJAP1 HLA-DRA IFT74 HTR3A INTS9 MTHFD2 ZNHIT3 COX5A GNA15 ZZEF1 DPY19L4
